# Esmolol (hydrochloride)_C32

Organism: Homo sapiens
Source: Harmonizome dataset Tahoe Therapeutics Tahoe 100M Perturbation Atlas
Set type: drug perturbation
Association: gene-drug perturbation associations by differential expression of gene following drug perturbation
Measurement: gene expression by RNA-seq

Esmolol (hydrochloride) perturbation in C32 cell line (Tahoe Therapeutics)

Increased expression (100):
FN1, SERPINE2, TNNC1, NAMPT, GAPDH, GPC6, FMN1, PTPN12, HIVEP3, LEF1, PPFIBP1, ITPR2, LOC112694756, ERO1A, KMT2E, HIF1A, CD109, ICAM1, NAV2, APP, EGLN1, UBR5, CDC73, PHC2, IGF2BP3,
AHR, A2M, UBE2H, PI15, IFI16, NPC1, SRPK2, ZNF292, PLA2G4A, NPAS2, TMEM178B, PABPC1, VCL, KMT2C, WWTR1, RTN4, IGFBP3, BHLHE40, ENO1, HSP90AB1, PGK1, PRELID2, RCAN1, SPRED1, ATP2B4,
SETBP1, CD59, DCBLD2, TANC1, MITF, OXR1, LAMB1, CHSY1, PRKRIP1, IL1RAP, CD74, RNF145, EPS8, COL19A1, UHMK1, CPEB2, TPR, SERPINA3, VMP1, RBM33, ACTN1, IMMP2L, ESYT2, OSMR, AFDN,
BABAM2, MT2A, PHLDA1, LUC7L2, EXOC4, INPP5F, GSK3B, ACSL3, ANKRD28, TAGLN2, P4HA1, DST, SLC2A3, NRP2, STOM, HELZ, STRIP2, PDIA3, SFTPA2, CAPZA2, CAMSAP2, CDH19, NFKBIZ, DPYD, PPP1R12B

Decreased expression (100):
HSPA5, IGFBP5, TMSB10, PTMA, HSP90B1, TIMP3, HLA-B, AKAP12, TPT1, RPL35A, RPLP1, MAGI2, TBC1D22A, ZSWIM6, MAML3, GBE1, ZNF704, IER3, LARGE1, RPS8, HSP90AA1, RPL37A, RPL31, SNTB1, RPL34,
VIM, RPS24, PTK2, ABTB2, CALR, LMNA, TRIM2, MDGA2, CPED1, CALM1, FTL, RPS29, LRRC23, CDK14, MTHFD1L, CTBP2, SCD, SPDYA, ENO2, CADM1, GDF15, SCFD2, RPS6, TMEM158, RPS19,
HNRNPH1, INTS6, FUS, TLE4, CCND1, RPL9, NPR2, SEMA5A, LINGO2, RASA3, RRBP1, SLC9A1, IFI6, TRAF3, RPL38, RPLP2, PARVB, RPL36, RPL23, CACNB4, TBCA, RPL37, HMGA2, HIP1, RPS23,
EXT1, CALM2, GTF2B, HERPUD1, CD63, IARS1, RPS27A, MYO1E, SCARB1, KCNQ5, SLC25A4, RBMS3, ORAI2, RPS12, IGF2, HSPH1, VDAC1, KIRREL1, RPS13, ADORA1, NASP, IFRD1, TTC3, BZW2, UBE2O
